Trpv4 DEPLETION mouse GSE40280 sample 116
Mus musculus, Enrichr library Gene Perturbations from GEO

Study: GSE40280
Set type: genes differentially expressed after knockdown, knockout, mutation or overexpression of the named gene
Resource: http://www.ncbi.nlm.nih.gov/geo/

Up-regulated or higher (270):
Rpl22l1, Fads1, Dnajb9, Stt3b, Cebpa, Pcbp1, Sat1, Cavin3, Mgst3, Mtx2, Gm12481, Fam162a, Tomm6, Plin4, Pex11a, GM3601, Selenbp1, Lxn, Cdkn2c, Adamts5, Cbx4, Psat1, Sncg, Ero1a, Vdac1,
Xbp1, Cfd, Eif4a2, Adipor2, Inpp5a, Chchd2, Romo1, Ghrh, Gm5526, Cldn15, H6pd, Agt, Suclg1, Mif, Ywhab, Ndufv3, Oxct1, Sdha, Rarres2, Rheb, Sucla2, Pdcd4, Atp5f1a, Aldh1a7, F2r,
Sdhb, Ldhb, Dld, Ermp1, GM19558, Rdx, Ankrd13c, Mcfd2, Ppp1r3c, Enpp2, Rap1b, Hmgcs1, Tpi1, Aldh6a1, Lrrc58, Bsg, Mgat4b, Adhfe1, Kdm3a, Atp6v1a, Me1, Lpcat3, Ndufa3, Swi5, Gbe1,
Dbt, Ubxn1, Tmem140, Mrfap1, Pmpcb, Sod1, Adipoq, Serpinh1, Cst3, Rhoq, Apoc1, Cat, Tkt, Cd302, Atp5pb, Ddit3, Gm4076, Ctsl, Slc25a10, Chchd2l2, Dynlrb1, Hcfc1r1, Ndufs1, Gsn, Ldha,
Aldh9a1, Mrps6, Ddit4, Pgk1, Bri3, Gpi1, Cox8a, Apmap, Retn, Mgst1, Ltbp3, Aldoa, Prdx5, Ndufb7, Fgfrl1, Sparcl1, N4bp2l1, Mrps34, Adipor1, Hoxd8, Mdh1, Vegfa, Ccnd2, Col6a1, Hacd2,
Rplp2, Pygb, Lrig1, Pgrmc2, Pdhb, Gatd3a, Coq9, Rilpl2, Hnrnpa2b1, Ftl1, Coxfa4, Cfap36, Cox7a2, Cox4i1, Nrip1, Fasn, Ppia, Fdx1, Lpin1, Iscu, Nrp1, Dgat1, Irs1, Smim14, Idh3b,
Ndufs3, Igf2bp2, Prnp, Sem1, Tmem70, Atp6v1g1, Scp2, Ndufc2, Prelid1, Selenop, Prl2c2, P4hb, Egln1, Anxa2, Col4a1, MARC2, Bnip3, Hprt1, Myl6, Naaa, Fam117a, Egln3, Spg21, Pgam1, Psmb4,
Plod2, Rnf7, Nupr1, Cox14, Cope, Eif4a1, Aco1, Rtn4, Ctsz, Pparg, Ghitm, Atp5pd, Cox5b, Celf2, Vdac2, Clmb, Tm2d2, Tmed5, Plin2, Hspd1, Cdc34, Nudt4, Mknk2, S100a6, Hibadh,
Zmynd8, Vim, Taldo1, Hsd11b1, Acat1, Ccnd3, Pcx, Gpx4, Malat1, Gstz1, Cd164, Mylip, Anxa5, Pdk1, Hmox1, Dbi, Cops9, Ppib, Cox6c, Col5a3, P4ha2, Cyb5a, Plaat3, Sptbn1, Gpt,
Npc2, Eif4ebp1, Rras, Fnta, Ndufs7, Higd1a, Hspa5, Cbr1, Dgat2, Aoc3, Pex39, Uqcrb, Eno1b, Ap3s1, Gnpat, Vldlr, Cox6a1, Gm9790, Ndufs5, Prtn3, Mdh2, Maoa, Atp5pf, Fis1, Ltbp1,
Atp5f1b, Ndufa13, Hagh, Cav2, Lonp1, Kcmf1, Grhpr, Ndufb9, Uqcrfs1, Idh1, Rgs2, Gltp, Plod1, Klf15, H3f3b, S100a1, Wfdc12, Cav1, Acox1, Gm8225

Down-regulated or lower (330):
1200015M12Rik 3930401B19Rik Abhd5 Abracl Ackr3 Acsl1 Actg1 Actn4 Adm Aebp1 Ahcy Ahr Amotl2 Ampd3 Angptl4 Anp32b App Aqp1 Arl1 B2m Bag1 Bgn Bicc1 Bst2 Btg1
C1ra C1s1 C3 C4b C78339 Capn6 Casp4 Cbfb Cbr2 Ccl2 Ccnd1 Cct2 Cct5 Cct7 Cd248 Cd9 Cdh11 Cebpb Cggbp1 Chi3l1 Ckap4 Clic1 Clmp Clns1a Cmtm3
Cnih1 Cnn2 Col16a1 Col1a1 Col1a2 Col5a2 Cp Cpne1 Crlf1 Cse1l Cstb Ctnnb1 Cxcl1 Cxcl12 Cxcl5 Cyc1 Cyfip1 Cyp1b1 Cyp2f2 Dazap2 Dcn Ddx3x Dhx15 Dlk1 Dnajb4
Dram1 Dstn Dynll1 E430024C06RIK Ecm1 Eef1d Eef2 Efemp2 Lbp Eif1ad6 Eif3f Eif3i Eif4g2 Emb Emc2 Emg1 Emp1 Emp3 Epb41l3 Ereg F3 Fam3c Fas Fbln2 Fbn1
Fgf7 Fkbp10 Fkbp9 Flna Fst Fstl1 Gas1 Gas5 Gbp2 Gbp3 Ghr Glrx Glrx3 Glud1 Gm10269 Gm11847 Gm19579 Gm2a Gm3150 Gm5643 Gm6788 Gng10 Gng12 Gng5 Gns
Gpc4 Gpr153 Gpr15lg Grem1 Grem2 Gstm2 Gsto1 H2-D1 H2-K1 H2-L H2-T22 H2ac23 H2bc22 H2bc4 H3f3a H3f5 Has2 Hif1a Hilpda Hint1 Hmga2 Hnrnpa3 Hnrnpd Hp Hsd17b12
Hsp90aa1 Ifi202b Ifi211 Ifi27l2a Ifitm2 Ifitm3 Igfbp3 Igfbp7 Ikbip Il1rl1 Il6st Impdh2 Inhba Itgav Itm2c Kdelr2 Kdelr3 Kpna2 Krtcap2 Lamp1 Lcn2 Lgals1 Lgals3bp Lmo4 LOC630855
Lox Loxl1 Lpgat1 Ltbp2 Ly6a Ly6c1 Maged2 Mettl9 Mfge8 Mmd Mmp2 Mrpl30 Mt2 Myadm Mycbp2 Ndfip1 Ndrg4 Neat1 Nfkbia Niban2 Nid1 Npm1 Nrep Nup107 Osmr
Pabpc4 Paics Pcolce Pcyox1 Pdgfra Pdzrn3 Pfn1 Pgrmc1 Phlda1 Phldb2 Picalm Plac8 Plgrkt Plp2 Plpp3 Pls3 Pnp Postn Ppic Ppp1ca Ppp3ca Prg4 Pros1 Prps1 Prss23
Psme1 Ptgis Ptgr1 Ptn Ptx3 Rab32 Rab5if Rabac1 Rack1 Rai14 Rbbp7 Rbp1 Rcn1 Rcn3 Rer1 Rgs19 Rnase4 Rpl12 Rpl14 Rpl14-ps1 Rpl22 Rpl36al Rpl36a Rpl8 Rps15 Rps15a
Rps16-ps2 Rps27l Rps6-ps2 Rps8 Rrbp1 Rtraf S100a11 S100a4 S100a8 Saa3 Sash1 Sdc4 Sec23a Selenow Serpinb6a Serpine1 Serpine2 Serpinf1 Serping1 Set Sgk1 Sh3bgrl Slc16a1 Slc29a1 Slit2
Slpi Snhg1 Snhg5 Snhg6 Snhg8 Snrpe Snrpg Socs3 Socs5 Sod2 Ssr3 Stk38 Svep1 Tagln2 Tax1bp1 Tbrg1 Tceal8 Tceal9 Tgfbi Thbs1 Thy1 Timp1 Timp2 Tlr2 Tm9sf2
Tmem165 Tmem176a Tmem176b Tmem230 Tmem45a Tnfaip6 Tpm4 Tra2a Trim30a Tsc22d1 Tsen34 Tuba1a Tubb5 Txndc5 U90926 Ube2d3 Ube2g1 Ugdh Ugt1a10 Vasn Vcam1 Vcan Vkorc1 Wdr45b Ybx3
Yipf5 Ywhah Zfp36l1 Zranb2
